Organism: Homo sapiens
Source: Enrichr library LINCS L1000 Ligand Perturbations
Set type: genes differentially expressed after treatment with a ligand
Resource: https://clue.io/

Up-regulated or higher (148):
- ABAT (4-aminobutyrate aminotransferase)
- ABCC5 (ATP binding cassette subfamily C member 5)
- ACAA1 (acetyl-CoA acyltransferase 1)
- ACKR3 (atypical chemokine receptor 3)
- ADI1 (acireductone dioxygenase 1)
- ADIRF (adipogenesis regulatory factor)
- ALDH2 (aldehyde dehydrogenase 2 family member)
- ALDH5A1 (aldehyde dehydrogenase 5 family member A1)
- ALDH6A1 (aldehyde dehydrogenase 6 family member A1)
- ANK2 (ankyrin 2)
- ANKRD10 (ankyrin repeat domain 10)
- APOD (apolipoprotein D)
- ATP6V1C1 (ATPase H+ transporting V1 subunit C1)
- BBS1 (Bardet-Biedl syndrome 1)
- BHMT (betaine--homocysteine S-methyltransferase)
- BPTF (bromodomain PHD finger transcription factor)
- C6orf62 (chromosome 6 open reading frame 62)
- CA12 (carbonic anhydrase 12)
- CA2 (carbonic anhydrase 2)
- CANX (calnexin)
- CCL18 (C-C motif chemokine ligand 18)
- CCN1 (cellular communication network factor 1)
- CCN2 (cellular communication network factor 2)
- CD24 (CD24 molecule)
- CEACAM5 (CEA cell adhesion molecule 5)
- CEACAM6 (CEA cell adhesion molecule 6)
- CHI3L1 (chitinase 3 like 1)
- CHIC2 (cysteine rich hydrophobic domain 2)
- CHST15 (carbohydrate sulfotransferase 15)
- CLU (clusterin)
- COPA (coat protein complex I subunit alpha)
- CPM (carboxypeptidase M)
- CRK (CRK proto-oncogene, adaptor protein)
- CSNK1D (casein kinase 1 delta)
- CSRP2 (cysteine and glycine rich protein 2)
- CTSH (cathepsin H)
- CUX1 (cut like homeobox 1)
- CXCL14 (C-X-C motif chemokine ligand 14)
- CXCR4 (C-X-C motif chemokine receptor 4)
- CYFIP2 (cytoplasmic FMR1 interacting protein 2)
- DCAF7 (DDB1 and CUL4 associated factor 7)
- DCXR (dicarbonyl and L-xylulose reductase)
- DEFB1 (defensin beta 1)
- DLD (dihydrolipoamide dehydrogenase)
- DNAJC6 (DnaJ heat shock protein family (Hsp40) member C6)
- EFEMP1 (EGF-like fibulin extracellular matrix protein 1)
- EIF4G1 (eukaryotic translation initiation factor 4 gamma 1)
- EIF5A (eukaryotic translation initiation factor 5A)
- EZR (ezrin)
- F11R (F11 receptor)
- FBLN1 (fibulin 1)
- FBP1 (fructose-bisphosphatase 1)
- FBXL12 (F-box and leucine rich repeat protein 12)
- FGFR2 (fibroblast growth factor receptor 2)
- FHL1 (four and a half LIM domains 1)
- FUT9 (fucosyltransferase 9)
- FXYD2 (FXYD domain containing ion transport regulator 2)
- GLS (glutaminase)
- GLUD1 (glutamate dehydrogenase 1)
- GLUD2 (glutamate dehydrogenase 2)
- GLUL (glutamate-ammonia ligase)
- GM2A (ganglioside GM2 activator)
- GOLT1B (golgi transport 1B)
- GPER1 (G protein-coupled estrogen receptor 1)
- GPNMB (glycoprotein nmb)
- GSN (gelsolin)
- HEPH (hephaestin)
- HES1 (hes family bHLH transcription factor 1)
- ID4 (inhibitor of DNA binding 4)
- IGFBP5 (insulin like growth factor binding protein 5)
- IGHD (immunoglobulin heavy constant delta)
- IGHM (immunoglobulin heavy constant mu)
- IGKC (immunoglobulin kappa constant)
- IGKV4-1 (immunoglobulin kappa variable 4-1)
- INSIG1 (insulin induced gene 1)
- IPO13 (importin 13)
- IRX5 (iroquois homeobox 5)
- ITM2C (integral membrane protein 2C)
- KCNJ15 (potassium inwardly rectifying channel subfamily J member 15)
- KCNMA1 (potassium calcium-activated channel subfamily M alpha 1)
- LDLR (low density lipoprotein receptor)
- LGALS2 (galectin 2)
- LMOD1 (leiomodin 1)
- MAOB (monoamine oxidase B)
- MATN2 (matrilin 2)
- MCL1 (MCL1 apoptosis regulator, BCL2 family member)
- MECOM (MDS1 and EVI1 complex locus)
- MMP12 (matrix metallopeptidase 12)
- MT1X (metallothionein 1X)
- MYB (MYB proto-oncogene, transcription factor)
- MYH11 (myosin heavy chain 11)
- NACC2 (NACC family member 2)
- NBEA (neurobeachin)
- NDUFS8 (NADH:ubiquinone oxidoreductase core subunit S8)
- NDUFV1 (NADH:ubiquinone oxidoreductase core subunit V1)
- NEDD9 (neural precursor cell expressed, developmentally down-regulated 9)
- NFASC (neurofascin)
- NHERF1 (NHERF family PDZ scaffold protein 1)
- NPIPB3 (nuclear pore complex interacting protein family member B3)
- NRIP1 (nuclear receptor interacting protein 1)
- NTRK2 (neurotrophic receptor tyrosine kinase 2)
- OGDHL (oxoglutarate dehydrogenase L)
- PALLD (palladin, cytoskeletal associated protein)
- PCK1 (phosphoenolpyruvate carboxykinase 1)
- PER2 (period circadian regulator 2)
- PFKFB3 (6-phosphofructo-2-kinase/fructose-2,6-biphosphatase 3)
- PHACTR2 (phosphatase and actin regulator 2)
- PIN1 (peptidylprolyl cis/trans isomerase, NIMA-interacting 1)
- PLEKHA5 (pleckstrin homology domain containing A5)
- PRDX2 (peroxiredoxin 2)
- PTN (pleiotrophin)
- RAB31 (RAB31, member RAS oncogene family)
- RBPMS (RNA binding protein, mRNA processing factor)
- RCAN1 (regulator of calcineurin 1)
- REEP5 (receptor accessory protein 5)
- RIDA (reactive intermediate imine deaminase A)
- SCD (stearoyl-CoA desaturase)
- SCRG1 (stimulator of chondrogenesis 1)
- SCUBE2 (signal peptide, CUB domain and EGF like domain containing 2)
- SEMA3C (semaphorin 3C)
- SERPINB1 (serpin family B member 1)
- SFRP4 (secreted frizzled related protein 4)
- SLC1A4 (solute carrier family 1 member 4)
- SLC5A3 (solute carrier family 5 member 3)
- SOD2 (superoxide dismutase 2)
- SORBS1 (sorbin and SH3 domain containing 1)
- SORL1 (sortilin related receptor 1)
- SPINK1 (serine peptidase inhibitor Kazal type 1)
- SPON1 (spondin 1)
- ST6GALNAC2 (ST6 N-acetylgalactosaminide alpha-2,6-sialyltransferase 2)
- STC2 (stanniocalcin 2)
- SULF1 (sulfatase 1)
- THBS1 (thrombospondin 1)
- TIMP3 (TIMP metallopeptidase inhibitor 3)
- TMEM176B (transmembrane protein 176B)
- TMT1A (thiol methyltransferase 1A)
- TOX3 (TOX high mobility group box family member 3)
- TPP1 (tripeptidyl peptidase 1)
- TSPAN7 (tetraspanin 7)
- TSPYL5 (TSPY like 5)
- VEGFA (vascular endothelial growth factor A)
- WASF3 (WASP family member 3)
- WSB1 (WD repeat and SOCS box containing 1)
- YWHAE (tyrosine 3-monooxygenase/tryptophan 5-monooxygenase activation protein epsilon)
- YWHAZ (tyrosine 3-monooxygenase/tryptophan 5-monooxygenase activation protein zeta)
- ZFP36L2 (ZFP36 like 2 zinc finger CCCH-type)
- ZKSCAN1 (zinc finger with KRAB and SCAN domains 1)
- ZMIZ1 (zinc finger MIZ-type containing 1)

Down-regulated or lower (159):
ABCB6 ABLIM1 ACTN2 ADGRG2 ADGRG6 ALDH1A1 ANPEP ATP11B BIN1 BIRC2 BTBD3 CALD1 CASP7 CCK CCL5 CCNE1 CCR7 CD36 CD69 CD99 CDC25B CDCA4 CDKN1B CENPE CHRDL1
CLEC11A COL6A2 CSTA CYCS DEFA5 DEGS1 DFFB DKK1 DLK1 DNAJB2 DNAJC15 DNAJC9 DUSP2 DUSP5 EI24 ELF5 EMP3 ENO3 FABP4 FABP5 FBL FN1 FOLH1 FOLH1B FPGS
FRZB FSTL1 GALNT3 GAS1 GLO1 GLRX GNAS GPC3 GPX1 GYPC H1-10 HBB HLA-A HLA-B HLA-C HLA-DQB1 HLA-F HLA-G HOMER2 HOPX HOXB2 HSPA8 IFIT5 IFRD2 IL11RA
ITPA KCNN4 KLHL41 KLRK1 KRT10 KRT17 KRT6A KRT7 LAMC1 LAMP5 LGALS1 LMNB2 LOC100505650 LY6E LYPLA1 MAP4K4 MARCKSL1 MB MEOX2 MLLT11 MORC3 MSL1 MSLN MYBL1 MYBPC1
MYO1B NAP1L1 NEB NID1 NKX3-1 NOP56 NPM1 NRGN NUP210 NXT2 PCIF1 PCNA PDLIM2 PDS5A PEG3 PFN2 PIH1D1 PLAUR PLK2 PNOC PRNP PWP1 RAB4A RAD51C RBM38
RPN2 S100A10 SEL1L3 SELENOW SERPINE2 SERTAD2 SFN SIK1 SLC16A3 SLC75A1 SMPX SNRPB SORD SPATS2L SPRY4 SRPX SRSF7 STAT1 STEAP1 SUV39H1 SYNE3 TARBP1 TBC1D9B TGFBR3 TLCD3A
TMX4 TNFSF4 TNNC1 TSPAN8 TTN TUBB UBE2E3 WNT5A ZNF586

Gene list: MCSF-MCF7
